Quinestrol_CHP-212
Homo sapiens, Harmonizome dataset Tahoe Therapeutics Tahoe 100M Perturbation Atlas

Quinestrol perturbation in CHP-212 cell line (Tahoe Therapeutics)

Set type: drug perturbation
Association: gene-drug perturbation associations by differential expression of gene following drug perturbation
Measurement: gene expression by RNA-seq

Increased expression (100):
- VCL (vinculin)
- NRG1 (neuregulin 1)
- EXT1 (exostosin glycosyltransferase 1)
- FMN1 (formin 1)
- PTPRD (protein tyrosine phosphatase receptor type D)
- TLE4 (TLE family member 4, transcriptional corepressor)
- ANTXR1 (ANTXR cell adhesion molecule 1)
- LPP (LIM domain containing preferred translocation partner in lipoma)
- LRFN5 (leucine rich repeat and fibronectin type III domain containing 5)
- LSAMP (limbic system associated membrane protein)
- DST (dystonin)
- HNRNPA2B1 (heterogeneous nuclear ribonucleoprotein A2/B1)
- TPT1 (tumor protein, translationally-controlled 1)
- MACF1 (microtubule actin crosslinking factor 1)
- THBS1 (thrombospondin 1)
- SLIT2 (slit guidance ligand 2)
- VMP1 (vacuole membrane protein 1)
- PLAT (plasminogen activator, tissue type)
- SPTBN1 (spectrin beta, non-erythrocytic 1)
- ZSWIM6 (zinc finger SWIM-type containing 6)
- TPST1 (tyrosylprotein sulfotransferase 1)
- GPC5 (glypican 5)
- FRMD4A (FERM domain containing 4A)
- NFAT5 (nuclear factor of activated T cells 5)
- NPAS2 (neuronal PAS domain protein 2)
- MED13 (mediator complex subunit 13)
- ADARB1 (adenosine deaminase RNA specific B1)
- THSD4 (thrombospondin type 1 domain containing 4)
- MCL1 (MCL1 apoptosis regulator, BCL2 family member)
- PDE3A (phosphodiesterase 3A)
- FAM107B (family with sequence similarity 107 member B)
- FNDC3B (fibronectin type III domain containing 3B)
- MYO6 (myosin VI)
- HNRNPU (heterogeneous nuclear ribonucleoprotein U)
- SEPTIN9 (septin 9)
- HUWE1 (HECT, UBA and WWE domain containing E3 ubiquitin protein ligase 1)
- ZNF804A (zinc finger protein 804A)
- PSD3 (pleckstrin and Sec7 domain containing 3)
- LRCH3 (leucine rich repeats and calponin homology domain containing 3)
- TAS2R14 (taste 2 receptor member 14)
- NFKB1 (nuclear factor kappa B subunit 1)
- STAT3 (signal transducer and activator of transcription 3)
- ATXN1 (ataxin 1)
- RABGAP1L (RAB GTPase activating protein 1 like)
- RASSF8 (Ras association domain family member 8)
- ZMIZ1 (zinc finger MIZ-type containing 1)
- SLC2A3 (solute carrier family 2 member 3)
- INTS6 (integrator complex subunit 6)
- ASCC3 (activating signal cointegrator 1 complex subunit 3)
- BICD1 (BICD cargo adaptor 1)
- TRIO (trio Rho guanine nucleotide exchange factor)
- RABGEF1 (RAB guanine nucleotide exchange factor 1)
- GULP1 (GULP PTB domain containing engulfment adaptor 1)
- TIMP3 (TIMP metallopeptidase inhibitor 3)
- HIVEP2 (HIVEP zinc finger 2)
- DSCAM (DS cell adhesion molecule)
- PALM2AKAP2 (PALM2 and AKAP2 fusion)
- ARHGAP9 (Rho GTPase activating protein 9)
- NALF1 (NALCN channel auxiliary factor 1)
- CDH10 (cadherin 10)
- PPFIBP1 (PPFIB scaffold protein 1)
- PTPRK (protein tyrosine phosphatase receptor type K)
- RAD51B (RAD51 paralog B)
- STK38L (serine/threonine kinase 38 like)
- SMURF2 (SMAD specific E3 ubiquitin protein ligase 2)
- BAZ2B (bromodomain adjacent to zinc finger domain 2B)
- DGKH (diacylglycerol kinase eta)
- IMMP2L (inner mitochondrial membrane peptidase subunit 2)
- RPTOR (regulatory associated protein of MTOR complex 1)
- N4BP2L2 (NEDD4 binding protein 2 like 2)
- PLOD2 (procollagen-lysine,2-oxoglutarate 5-dioxygenase 2)
- UBR5 (ubiquitin protein ligase E3 component n-recognin 5)
- SFPQ (splicing factor proline and glutamine rich)
- RAB7A (RAB7A, member RAS oncogene family)
- AHR (aryl hydrocarbon receptor)
- DNM3 (dynamin 3)
- SPAG9 (sperm associated antigen 9)
- TNFRSF19 (TNF receptor superfamily member 19)
- CTNND1 (catenin delta 1)
- BPTF (bromodomain PHD finger transcription factor)
- PLPP1 (phospholipid phosphatase 1)
- TCF7L2 (transcription factor 7 like 2)
- EFNA5 (ephrin A5)
- CTNNB1 (catenin beta 1)
- MYO1E (myosin IE)
- PABPC1 (poly(A) binding protein cytoplasmic 1)
- GMDS (GDP-mannose 4,6-dehydratase)
- NR4A1 (nuclear receptor subfamily 4 group A member 1)
- REV3L (REV3 like, DNA directed polymerase zeta catalytic subunit)
- KLF7 (KLF transcription factor 7)
- NREP (neuronal regeneration related protein)
- CEMIP2 (cell migration inducing hyaluronidase 2)
- PCBP3 (poly(rC) binding protein 3)
- ANKS1A (ankyrin repeat and sterile alpha motif domain containing 1A)
- RNF213 (ring finger protein 213)
- HIP1 (huntingtin interacting protein 1)
- KLF6 (KLF transcription factor 6)
- PRKAR1A (protein kinase cAMP-dependent type I regulatory subunit alpha)
- BABAM2 (BRISC and BRCA1 A complex member 2)
- NUFIP2 (nuclear FMR1 interacting protein 2)

Decreased expression (100):
- DDX1 (DEAD-box helicase 1)
- IGF2 (insulin like growth factor 2)
- GAPDH (glyceraldehyde-3-phosphate dehydrogenase)
- RPL23 (ribosomal protein L23)
- RPLP1 (ribosomal protein lateral stalk subunit P1)
- PTMA (prothymosin alpha)
- RPS6 (ribosomal protein S6)
- VIM (vimentin)
- TMSB10 (thymosin beta 10)
- RPL19 (ribosomal protein L19)
- PKM (pyruvate kinase M1/2)
- SYT1 (synaptotagmin 1)
- RBPJ (recombination signal binding protein for immunoglobulin kappa J region)
- CDH2 (cadherin 2)
- RPL35A (ribosomal protein L35a)
- POTEF (POTE ankyrin domain family member F)
- RPS19 (ribosomal protein S19)
- RPS24 (ribosomal protein S24)
- TOMM20 (translocase of outer mitochondrial membrane 20)
- RPL34 (ribosomal protein L34)
- LPIN1 (lipin 1)
- SPARC (secreted protein acidic and cysteine rich)
- ZNF292 (zinc finger protein 292)
- FTL (ferritin light chain)
- RPS14 (ribosomal protein S14)
- HSPA5 (heat shock protein family A (Hsp70) member 5)
- SCN9A (sodium voltage-gated channel alpha subunit 9)
- RPS25 (ribosomal protein S25)
- RPL36 (ribosomal protein L36)
- RPS5 (ribosomal protein S5)
- PRRC2C (proline rich coiled-coil 2C)
- P4HB (prolyl 4-hydroxylase subunit beta)
- NDRG1 (N-myc downstream regulated 1)
- HSPD1 (heat shock protein family D (Hsp60) member 1)
- WDR45B (WD repeat domain 45B)
- ATP2B4 (ATPase plasma membrane Ca2+ transporting 4)
- DCAF7 (DDB1 and CUL4 associated factor 7)
- B2M (beta-2-microglobulin)
- RPL27 (ribosomal protein L27)
- RPS23 (ribosomal protein S23)
- S100A9 (S100 calcium binding protein A9)
- S100A6 (S100 calcium binding protein A6)
- RPL28 (ribosomal protein L28)
- FBXL20 (F-box and leucine rich repeat protein 20)
- FAM13A (family with sequence similarity 13 member A)
- LARP1 (La ribonucleoprotein 1, translational regulator)
- RPL32 (ribosomal protein L32)
- NPEPPS (aminopeptidase puromycin sensitive)
- RNF145 (ring finger protein 145)
- MAP1B (microtubule associated protein 1B)
- VDAC1 (voltage dependent anion channel 1)
- FKBP1A (FKBP prolyl isomerase 1A)
- RPS15 (ribosomal protein S15)
- RHOA (ras homolog family member A)
- MEIS2 (Meis homeobox 2)
- COL1A1 (collagen type I alpha 1 chain)
- LUC7L3 (LUC7 like 3 pre-mRNA splicing factor)
- RPLP2 (ribosomal protein lateral stalk subunit P2)
- IGFBP3 (insulin like growth factor binding protein 3)
- NSD3 (nuclear receptor binding SET domain protein 3)
- EIF5B (eukaryotic translation initiation factor 5B)
- PDIA3 (protein disulfide isomerase family A member 3)
- NME2 (NME/NM23 nucleoside diphosphate kinase 2)
- PFN1 (profilin 1)
- MMP2 (matrix metallopeptidase 2)
- RACK1 (receptor for activated C kinase 1)
- TUBB (tubulin beta class I)
- RNMT (RNA guanine-7 methyltransferase)
- LDHB (lactate dehydrogenase B)
- BSG (basigin (Ok blood group))
- SETD5 (SET domain containing 5)
- NEMF (nuclear export mediator factor)
- IARS1 (isoleucyl-tRNA synthetase 1)
- CD46 (CD46 molecule)
- GNAS (GNAS complex locus)
- TOP2A (DNA topoisomerase II alpha)
- CCT4 (chaperonin containing TCP1 subunit 4)
- SCAF11 (SR-related CTD associated factor 11)
- GLG1 (golgi glycoprotein 1)
- IFI16 (interferon gamma inducible protein 16)
- LOC112694756 (uncharaterized LOC112694756)
- COPS2 (COP9 signalosome subunit 2)
- TKT (transketolase)
- NFE2L2 (NFE2 like bZIP transcription factor 2)
- RPS20 (ribosomal protein S20)
- MORF4L2 (mortality factor 4 like 2)
- PHOX2B (paired like homeobox 2B)
- GATAD2B (GATA zinc finger domain containing 2B)
- RPL4 (ribosomal protein L4)
- LGALS3BP (galectin 3 binding protein)
- SEC63 (SEC63 protein translocation regulator)
- HSP90B1 (heat shock protein 90 beta family member 1)
- RHOBTB3 (Rho related BTB domain containing 3)
- RPL38 (ribosomal protein L38)
- UQCRB (ubiquinol-cytochrome c reductase binding protein)
- RPS21 (ribosomal protein S21)
- ZMYM2 (zinc finger MYM-type containing 2)
- SET (SET nuclear proto-oncogene)
- PRAME (PRAME nuclear receptor transcriptional regulator)
- KTN1 (kinectin 1)
